BMP4
Homo sapiens, Harmonizome dataset CM4AI KOLF21J CRISPRi Gene Perturbation Atlas

bone morphogenetic protein 4. The protein encoded by this gene is a member of the bone morphogenetic protein family which is part of the transforming growth factor-beta superfamily. The superfamily includes large families of growth and differentiation factors. Bone morphogenetic proteins were originally identified by an ability of demineralized bone extract to induce endochondral osteogenesis in vivo in an extraskeletal site. This particular family member plays an important role in the onset of endochondral bone formation in humans, and a reduction in expression has been associated with a variety of bone diseases, including the heritable disorder Fibrodysplasia Ossificans Progressiva. Alternative splicing in the 5' untranslated region of this gene has been described and three variants are described, all encoding an identical protein. [provided by RefSeq, Jul 2008] (NCBI Entrez Gene Database, 652)

Set type: gene perturbation
Association: gene-gene perturbation associations by differential expression of gene A following perturbation of gene B
Measurement: gene expression by RNA-seq

Increased expression (258):
CRB1, CBFA2T3, ITK, SCN10A, KCTD11, PLP2, BBS12, SVOP, IL2RB, NOXA1, PCDHGA4, GABRR3, NUTM2G, LBP, KRT222, GET4, LRRTM2, LRRD1, NOTO, ITLN2, PTEN, PLIN4, ASAH2, PAX6, KRTAP5-11,
CATSPERZ, MINAR1, SEZ6L, TMEM132C, ROPN1L, AANAT, CLEC4A, RHCG, BPIFC, SGCG, TNFSF13, ARHGEF15, BHLHE40, NOTUM, ANXA2R, TRIM72, AMIGO3, IRX3, PAX7, LRG1, MSC, SLC16A8, DNAH2, F7, CLCF1,
PRDM16, PTK6, LGALS4, FABP12, CYP26A1, RLN1, GRP, PODNL1, OR2AJ1, TMEM79, NMUR1, HES2, C1orf146, ZNF804A, ZNF556, PRDM13, CSTL1, CIMAP2, GOLGA6L7, DDC, CYP2C8, CYP2C9, CDKL4, IL16, PGA5,
APOBEC4, GGTA1, SPACA9, KASH5, SPATA31H1, CFAP144, C17orf114, SAXO4, SPMIP3, SERTM2, CFAP90, IHO1, GZMM, NR1I3, CKM, LIPH, ACTL8, CABP4, CYP2E1, CD160, RAX, TNNI2, CASP4, SLC5A2, PARP3,
GRHL3, OR8D4, PCDHB13, TNFSF13B, CAPN14, SCRG1, ACSL5, TSSK6, CFHR4, AADACL3, PCDHGA3, HAND2, MAMDC4, CYTH3, CST4, HMGB4, OXGR1, FNDC8, NYX, MBOAT4, P2RY13, STAB1, INSL6, BOLL, GPR150,
RASA4, C11orf96, AQP4, THBD, TRIM50, MAB21L2, ALDH3B1, MLIP, FBXL22, PAGE4, CHRNA6, ITGA11, WFDC8, INHA, VSTM1, SPHKAP, CTSS, KLF1, ECM1, POU3F2, GCM1, APLNR, CYP2C19, GOLGA8A, ZPBP,
SERPINB3, FLNC, KCNA7, ADCY4, CACNA2D4, LOXL4, SAP25, NKPD1, ANKRD33, EFEMP2, ANGPTL7, AOC3, CXorf58, TGM3, DNAH6, CLEC18B, HMSD, ZNF816, CCDC183, QSER1, PRKAG2, SLC25A15, ATXN7L1, FAM120C, CACFD1,
MED18, SFR1, SLC19A1, TENM1, GABRB3, RP2, DICER1, SLCO5A1, MANBAL, PPP3CB, NTHL1, SLC38A12, POLA2, LDHD, ATP12A, AMY2B, LINGO3, STBD1, PHAF1, KCTD16, SPTBN4, INSC, SULT1A3, TRAPPC12, GTF2IRD2,
ACVR1, WDR74, FARSB, HPS4, FHIP1B, SPDYE2, IST1, NBPF20, SUMO2, GREB1, SCN4B, FBP2, BCKDHB, PHF8, OPN1SW, TSHZ3, KIF26A, ZNF239, ACAA1, RARRES2, CACNA1A, BORCS8, ZNF292, ZNF175, CPEB2,
ASXL3, PUS7L, NID2, PPP2R3C, HPDL, ZNF665, IRS1, TCF3, ZNF821, PIP5K1C, LYPD6B, RFC1, PRMT7, ZNF81, BMPR1A, COQ10A, HNRNPD, DCAF1, HIBADH, AGL, PROSER2, LRFN3, MTHFR, KCNB2, CDC42EP2,
DEDD2, ACTR5, LMNB1, DOK1, SCFD1, OS9, ABCA3, CREB5

Decreased expression (144):
- CAMK2N2 (calcium/calmodulin dependent protein kinase II inhibitor 2)
- BBS10 (Bardet-Biedl syndrome 10)
- FASTK (Fas activated serine/threonine kinase)
- ATPAF2 (ATP synthase mitochondrial F1 complex assembly factor 2)
- VSTM4 (V-set and transmembrane domain containing 4)
- GPSM3 (G protein signaling modulator 3)
- PHOSPHO2-KLHL23 (PHOSPHO2-KLHL23 readthrough)
- MICALL1 (MICAL like 1)
- RAMAC (RNA guanine-7 methyltransferase activating subunit)
- TCEAL1 (transcription elongation factor A like 1)
- AGPAT5 (1-acylglycerol-3-phosphate O-acyltransferase 5)
- H6PD (hexose-6-phosphate dehydrogenase/glucose 1-dehydrogenase)
- HLA-DPB1 (major histocompatibility complex, class II, DP beta 1)
- MRPS30 (mitochondrial ribosomal protein S30)
- C8orf48 (chromosome 8 open reading frame 48)
- HHIPL1 (HHIP like 1)
- CBY3 (chibby family member 3)
- POTEJ (POTE ankyrin domain family member J)
- PIK3C2G (phosphatidylinositol-4-phosphate 3-kinase catalytic subunit type 2 gamma)
- ACKR3 (atypical chemokine receptor 3)
- TRIL (TLR4 interactor with leucine rich repeats)
- DCDC1 (doublecortin domain containing 1)
- CCDC152 (coiled-coil domain containing 152)
- SLC24A4 (solute carrier family 24 member 4)
- RASSF6 (Ras association domain family member 6)
- TMEM191C (transmembrane protein 191C)
- SULT1A2 (sulfotransferase family 1A member 2)
- MGARP (mitochondria localized glutamic acid rich protein)
- TRIM47 (tripartite motif containing 47)
- SUSD2 (sushi domain containing 2)
- CSTB (cystatin B)
- DBP (D-box binding PAR bZIP transcription factor)
- OTX1 (orthodenticle homeobox 1)
- COL8A1 (collagen type VIII alpha 1 chain)
- THSD1 (thrombospondin type 1 domain containing 1)
- PYGM (glycogen phosphorylase, muscle associated)
- ANXA9 (annexin A9)
- C22orf23 (chromosome 22 open reading frame 23)
- TNFSF4 (TNF superfamily member 4)
- SLC26A3 (solute carrier family 26 member 3)
- MMAA (metabolism of cobalamin associated A)
- DRD4 (dopamine receptor D4)
- CCDC121 (coiled-coil domain containing 121)
- TNFRSF11B (TNF receptor superfamily member 11b)
- ARMC5 (armadillo repeat containing 5)
- H2AC21 (H2A clustered histone 21)
- RGS22 (regulator of G protein signaling 22)
- DENND6B (DENN domain containing 6B)
- DLEC1 (DLEC1 cilia and flagella associated protein)
- CISH (cytokine inducible SH2 containing protein)
- MOG (myelin oligodendrocyte glycoprotein)
- CD53 (CD53 molecule)
- MC1R (melanocortin 1 receptor)
- PROKR1 (prokineticin receptor 1)
- UPK1B (uroplakin 1B)
- TAS2R31 (taste 2 receptor member 31)
- SV2B (synaptic vesicle glycoprotein 2B)
- RSPH9 (radial spoke head component 9)
- OR1F1 (olfactory receptor family 1 subfamily F member 1)
- HOGA1 (4-hydroxy-2-oxoglutarate aldolase 1)
- LCAT (lecithin-cholesterol acyltransferase)
- GGACT (gamma-glutamylamine cyclotransferase)
- HAP1 (huntingtin associated protein 1)
- TP53 (tumor protein p53)
- ADAM22 (ADAM metallopeptidase domain 22)
- HELQ (helicase, POLQ like)
- BAALC (BAALC binder of MAP3K1 and KLF4)
- DDX60L (DExD/H-box 60 like)
- RAB33A (RAB33A, member RAS oncogene family)
- FAM234A (family with sequence similarity 234 member A)
- HDAC7 (histone deacetylase 7)
- ZC3H15 (zinc finger CCCH-type containing 15)
- FIZ1 (FLT3 interacting zinc finger 1)
- MCF2L (MCF.2 cell line derived transforming sequence like)
- POP7 (POP7 ribonuclease P/MRP subunit)
- YTHDF3 (YTH N6-methyladenosine RNA binding protein F3)
- TPGS2 (tubulin polyglutamylase complex subunit 2)
- EBLN2 (endogenous Bornavirus like nucleoprotein 2)
- ANKDD1B (ankyrin repeat and death domain containing 1B)
- QRICH2 (glutamine rich 2)
- SPDYE16 (speedy/RINGO cell cycle regulator family member E16)
- TYMP (thymidine phosphorylase)
- RIN3 (Ras and Rab interactor 3)
- POM121C (POM121 transmembrane nucleoporin C)
- CAMKK2 (calcium/calmodulin dependent protein kinase kinase 2)
- RNF212 (ring finger protein 212)
- CCDC124 (coiled-coil domain containing 124)
- SERP1 (stress associated endoplasmic reticulum protein 1)
- SLC35A1 (solute carrier family 35 member A1)
- TSG101 (tumor susceptibility 101)
- LYRM2 (LYR motif containing 2)
- KLHL5 (kelch like family member 5)
- EXOSC4 (exosome component 4)
- HMGB3 (high mobility group box 3)
- IGSF8 (immunoglobulin superfamily member 8)
- ERBB2 (erb-b2 receptor tyrosine kinase 2)
- MYBBP1A (MYB binding protein 1a)
- NLGN3 (neuroligin 3)
- GTF3C4 (general transcription factor IIIC subunit 4)
- ZNF772 (zinc finger protein 772)
- CLDN1 (claudin 1)
- TMEM62 (transmembrane protein 62)
- ABHD11 (abhydrolase domain containing 11)
- GADD45G (growth arrest and DNA damage inducible gamma)
- EMX1 (empty spiracles homeobox 1)
- HGH1 (HGH1 cochaperone)
- RBP7 (retinol binding protein 7)
- PRPF31 (pre-mRNA processing factor 31)
- CCDC9 (coiled-coil domain containing 9)
- CAMKK1 (calcium/calmodulin dependent protein kinase kinase 1)
- ROBO3 (roundabout guidance receptor 3)
- DNM1L (dynamin 1L)
- TYSND1 (trypsin like peroxisomal matrix peptidase 1)
- EPB41L4B (erythrocyte membrane protein band 4.1 like 4B)
- JAM2 (junctional adhesion molecule 2)
- BRD4 (bromodomain containing 4)
- PLEKHA1 (pleckstrin homology domain containing A1)
- HSF2BP (heat shock transcription factor 2 binding protein)
- GARRE1 (granule associated Rac and RHOG effector 1)
- CNBD1 (cyclic nucleotide binding domain containing 1)
- USP46 (ubiquitin specific peptidase 46)
- CARM1 (coactivator associated arginine methyltransferase 1)
- EIF2S1 (eukaryotic translation initiation factor 2 subunit alpha)
- SMAD3 (SMAD family member 3)
- MAT2B (methionine adenosyltransferase 2 non-catalytic beta subunit)
- ANTXR2 (ANTXR cell adhesion molecule 2)
- GRWD1 (glutamate rich WD repeat containing 1)
- SEPTIN9 (septin 9)
- MAPRE1 (microtubule associated protein RP/EB family member 1)
- TMEM38A (transmembrane protein 38A)
- RNPC3 (RNA binding region (RNP1, RRM) containing 3)
- SYT2 (synaptotagmin 2)
- TIMM44 (translocase of inner mitochondrial membrane 44)
- ANKRD36C (ankyrin repeat domain 36C)
- COPS7B (COP9 signalosome subunit 7B)
- NCK1 (NCK adaptor protein 1)
- SNAP47 (synaptosome associated protein 47)
- AGMAT (agmatinase (putative))
- DCUN1D3 (defective in cullin neddylation 1 domain containing 3)
- SLC68A1 (solute carrier family 68 member 1)
- SEPHS1 (selenophosphate synthetase 1)
- FRMD3 (FERM domain containing 3)
- DUS2 (dihydrouridine synthase 2)
- ARHGAP10 (Rho GTPase activating protein 10)
